# BRD-A75301702_-666_MCF7_24.0_h_10.0_um

Organism: Homo sapiens
Source: Harmonizome dataset LINCS L1000 CMAP Signatures of Differentially Expressed Genes for Small Molecules
Set type: small molecule perturbation
Association: gene-small molecule associations by differential expression of gene following small molecule perturbation
Measurement: gene expression by L1000 assay

Increased expression (92):
1060P11.3, ACTA1, ALOX5, AMIGO2, APOD, BANK1, BTG1, CANT1, CAPN2, CAV1, CCL2, CCL5, CCN2, CCR7, CD8A, CD9, CDKN1A, CLCA1, CLEC5A, CLIC5, COL11A1, COMP, DAAM1, DDIT4, DDX3Y,
DEFA5, DKK3, DUSP4, EIF1AY, ENTPD1, EPAS1, EPHB2, FADS2, FBN2, FCGR2B, FSCN1, GATA6, GPNMB, GREM1, HBB, HMGCS1, HMOX1, HOMER3, HSPA6, IER5, IGFBP5, IKZF1, IL7R, IPO13, KDM5D,
LCK, LEF1, LMO3, MCOLN1, MMP1, NEDD9, NFATC3, NOX1, OLFM4, PCCA, PDLIM3, PEG10, PLA2G2A, PLCB4, PPP3CA, PTPRO, RCBTB2, RGCC, RNASE1, RPS4Y1, RUBCNL, S100P, SCNN1A, SLC12A2, SLC7A11,
SOX9, SPINK4, SPRY2, ST18, STK38L, SULF1, TES, TGFBI, TMEM158, TOX3, TPM1, TRDV3, TRIB3, TRIM2, VAMP1, VEGFA, ZNF91

Decreased expression (66):
SPR, SRPRB, TM4SF4, C1QBP, SLC39A14, HACD2, CBFB, PCLAF, SLC3A1, HPRT1, SLC37A4, SMC1A, LTF, CXCL12, TRAPPC4, UBR7, HLF, TMPO, CHPT1, F12, TOP2A, PROM1, PUDP, CD81, TFF1,
DEFB1, SET, UBA1, ANK3, GRWD1, XIST, NOLC1, HOXC10, CNOT7, MELK, CDK1, EIF5A, RRM1, TFPI, MYH10, ZWINT, AKR1C3, ETFB, SCP2, RETREG1, USP9X, RNF167, CDC25A, CCNA2, UBE2C,
SELENOT, UGCG, EIF1AX, KDELR3, CCNF, SLC1A1, PLAC8, UBE2A, IFITM2, ESR1, CHEK2, HOXC6, TUBB, LAPTM4B, H4C3, HEBP1
